Organism: Homo sapiens
Source: DSigDB
Evidence: expression signature from Connectivity Map microarrays

Down in HL60 cells (3):
LINC00273, MAP4, NCKAP1L

Up in HL60 cells (15):
SDC2, FTH1, SH3BP5, IL10RA, MT1F, PDE4B, SEL1L3, IDS, THBS1, CD86, CD38, CCL20, PLSCR1, ANXA1, DOCK4

Compound: alpha-ergocryptine
